AA-42-XZ05_10uM
Homo sapiens, Harmonizome dataset NIBR DRUG-seq U2OS MoA Box Gene Expression Profiles

Dose=10uM, 7-cyclopentyl-2-{5-[4-(2-hydroxy-ethyl)-piperazin-1-yl]-pyridin-2-ylamino}-7H-pyrrolo[2,3-d]pyrimidine-6-carboxylic acid dimethylamide, CDK4 Inhibitors targeting CDK4 (Novartis, 44818584)

Link: https://pubchem.ncbi.nlm.nih.gov/compound/44818584
Set type: drug perturbation
Association: gene-drug perturbation associations by differential expression of gene following drug perturbation
Measurement: gene expression by RNA-seq

Increased expression (48):
RPS18, KRT17, CLPTM1L, RPL19, KRT81, NNMT, S100A6, CCND2, PMEPA1, RPL13A, CRYAB, CLU, C19orf33, HRNR, S100A10, RPL18A, TMSB10, RPL15, RPS7, ANXA2, RPL23, EEF1D, APRT, RPL34, C11orf24,
RPL37, VPS28, TIMP1, IL18, RPS19, RPL36, FAU, SELENOM, EEF1A1, SSR4, CST3, TUBA1A, RPS2, ITM2C, FTL, HCFC1R1, RPS15A, CCND1, YIF1A, IL34, MXD4, RPS5, RPLP2

Decreased expression (48):
- RRM2 (ribonucleotide reductase regulatory subunit M2)
- DHRS2 (dehydrogenase/reductase 2)
- BIRC5 (baculoviral IAP repeat containing 5)
- TUBA1B (tubulin alpha 1b)
- UBE2C (ubiquitin conjugating enzyme E2 C)
- CENPM (centromere protein M)
- CDC20 (cell division cycle 20)
- TK1 (thymidine kinase 1)
- TUBB4B (tubulin beta 4B class IVb)
- PIF1 (PIF1 5'-to-3' DNA helicase)
- MCM7 (minichromosome maintenance complex component 7)
- MYBL2 (MYB proto-oncogene like 2)
- TYMS (thymidylate synthetase)
- HSPA1A (heat shock protein family A (Hsp70) member 1A)
- CDCA3 (cell division cycle associated 3)
- PLK1 (polo like kinase 1)
- KCNJ3 (potassium inwardly rectifying channel subfamily J member 3)
- AURKB (aurora kinase B)
- PTTG1 (PTTG1 regulator of sister chromatid separation, securin)
- TUBA1C (tubulin alpha 1c)
- TOP2A (DNA topoisomerase II alpha)
- TPX2 (TPX2 microtubule nucleation factor)
- TUBB (tubulin beta class I)
- STMN1 (stathmin 1)
- KIF2C (kinesin family member 2C)
- DTYMK (deoxythymidylate kinase)
- UBALD2 (UBA like domain containing 2)
- KIF4A (kinesin family member 4A)
- CDCA5 (cell division cycle associated 5)
- HMGB2 (high mobility group box 2)
- CCNB1 (cyclin B1)
- RANGAP1 (Ran GTPase activating protein 1)
- PCLAF (PCNA clamp associated factor)
- PRR11 (proline rich 11)
- TROAP (trophinin associated protein)
- TACC3 (transforming acidic coiled-coil containing protein 3)
- PIMREG (PICALM interacting mitotic regulator)
- MXD3 (MAX dimerization protein 3)
- MKI67 (marker of proliferation Ki-67)
- DNMT1 (DNA methyltransferase 1)
- HNRNPD (heterogeneous nuclear ribonucleoprotein D)
- CDCA8 (cell division cycle associated 8)
- SIVA1 (SIVA1 apoptosis inducing factor)
- SNRPB (small nuclear ribonucleoprotein polypeptides B and B1)
- CKAP2L (cytoskeleton associated protein 2L)
- DNAJA1 (DnaJ heat shock protein family (Hsp40) member A1)
- ESCO2 (establishment of sister chromatid cohesion N-acetyltransferase 2)
- KIF20A (kinesin family member 20A)
